Organism: Homo sapiens
Source: Enrichr library L1000 Kinase and GPCR Perturbations
Set type: genes differentially expressed after knockdown, knockout, mutation or overexpression of the named gene
Resource: https://clue.io/

Up-regulated or higher (300):
GEMIN8, SIRT5, SOCS7, PARG, SSUH2, CYP2F1, CRK, SLC9A7, OR2H1, DNAI4, NTN3, LINC00837, APC2, CRYGC, TIGD6, TPMT, MYBBP1A, RPS2, COL4A3, PRAMEF12, USP34, F2RL3, ATP6V0A2, CROCCP3, RAB4B,
NAT8B, ZNF770, ANKRD26, NEURL1, SEMG2, SPATA1, IMPG2, SENP3, SLC4A10, MATN1, SEMA3F, PCDHA6, PKNOX1, HTR7, HCRTR2, HOXA6, RARB, IFT140, DNAJC16, ZNF549, PIP5K1C, CLSTN3, RBM4B, SLC49A3, PPIA,
INVS, MTCL2, ADAM22, VDAC1, GLRA3, PPARA, DOC2A, FRAT1, YTHDC2, PIAS2, XYLB, HERC2P3, SOCS1, ZBTB33, DENND5B, NR5A2, KDM8, AGBL2, ANKRD36BP2, ETNK2, P2RX3, CARF, GRK4, PRO2012, DNAH6,
ESRRA, ATG4A, RAD52, HOXA3, MIA2, ZNF780B, DALRD3, PARD6B, GDAP1, GUCY1A2, FAM149B1, USP22, TBX1, RFX5, RPS14, ZNF132, CSF3, TCL6, IMPG1, STAM2, HES2, H2AC15, RPS16, TREH, SDR39U1,
IDI2-AS1, NAA40, IGHV5-78, SEMA3D, ADGB, DZIP3, ADGRV1, MED31, PTENP1, FASTK, TAS2R8, PPP2R5E, ST20, AMH, MCUR1, DNAH3, ASS1, PAIP1, VHL, FKRP, TSGA10, STRN3, GSTA1, FOXL1, DCAF17,
OPA3, IFT54, OSGIN2, PSME1, PKD2L2, EEF2, PDE6A, RAB1A, POU3F4, RPL13A, RDH8, ZNF234, EML3, MTERF3, DRC3, ALPI, ZNF343, CCL23, ATN1, GABRR2, CDADC1, TBX5, TREML2, PRDM5, DCTN1,
NOS1, TRAFD1, SVEP1, GSTCD, LPAL2, DCAF6, ZSCAN2, DNAI2, HLA-DRB6, ZNF440, CLEC4M, ELOA2, PSME4, ZNF692, PCYT1B, CHRNB4, MAK, LATS1, DIAPH2-AS1, INO80B, NFATC4, LOC100287387, ETAA1, ZSCAN5A, RPL24,
TMEM212, ZSWIM1, CFTR, MED14, IFNA8, TRIP11, PHTF1, ADCY9, CTDP1, CLCN1, CFAP43, VENTXP1, ABO, IFT38, CEP43, UBE2A, BOK, BZW2, DENND2D, COQ9, KDM6B, SPEF1, NAGLU, ATP1B4, PRMT8,
PDE6C, RPAIN, CDKL1, H4C13, MCF2, F2RL2, RPLP2, C10orf95, BMP5, CCDC87, SLC25A11, IBA57, SCAND2P, POLR2A, RABEP1, SLC39A9, IZUMO4, PARP11, G3BP1, ZNF8, TTLL1, FAM186A, IL33R, FLJ11292, C2orf42,
ANKMY1, IFT27, CFAP74, FNDC11, GSTA3, TLX2, RPL23AP53, KLF15, IQCK, CCT8L2, PRAMEF10, AKAP11, CACNA1E, PPEF2, ZNF157, VNN3P, NDUFAF7, SLC24A1, TLE6, VPS53, TRMT13, CABYR, TEX41, IVD, LCOR,
FRK, MINAR1, DNAI7, CDK20, ACTG1, DNAH9, CEP41, ABHD18, GPR137, DNAI1, RS1, ADAMTS20, TRMT1L, VRK3, SNAPC3, AKAP8L, SLC22A11, POLR1F, CEP162, PTPRS, ZMYND10, SLC25A6, NCKAP1, SLC22A7, MAP3K12,
HEXA-AS1, GGTLC2, DENND6B, NHLH2, ARL15, RPGRIP1L, RRN3P1, LINC00328, RPL17, TUBA8, LRFN4, SPN, TNRC6B, LINC00115, MTHFSD, ZBED4, DKFZP434C153, DNAH7, KRT36, LOC100134713, EFCAB6, ZNF221, CDK13, ZNF236, ZC2HC1C

Down-regulated or lower (300):
ACTN3, ADAM18, ADAM20, ADAM5, ADAMTS7, ADCYAP1R1, ADRA1D, ADRB1, ALLC, ALOXE3, AMELY, ANKS1B, AP4M1, AP4S1, ARHGAP19, ASMTL-AS1, ATF2, ATF7, AVP, BPY2, BRAP, BRD7P3, BRF2, BTBD7, BTNL2,
BUD31, CASP10, CBL, CCDC82, CCR4, CD101, CD300C, CDK3, CDKL5, CDKN2A-AS1, CEACAM21, CEMP1, CFAP68, CGGBP1, CHRM2, CHRNA4, CHRNB3, CHST10, CLTB, CNGB3, COL8A1, CRCP, CRHR2, CRX, CST8,
CYP2U1, DMC1, DNAJC8, DRD2, DRD3, E2F2, EDAR, ELOA, EMILIN2, ENOPH1, ENTREP2, EPS8L1, ERP29, ESR2, EXTL3, FAF1, FAM204A, FAM66D, FARS2, FGF1, FGF22, FOXE3, FOXN1, FPR2, FRMD8,
FRMPD1, FSHR, GABRG3, GAD2, GCC1, GFRA2, GGA3, GIPR, GIT2, GLRA1, GMEB1, GNAT1, GNPAT, GOLGA7, GPR12, GPR25, GPR31, GPR37, GPR37L1, GPR75, GRIN2B, H1-6, H2AP, H2BC15, HAPLN2,
HCN4, HESX1, HEYL, HINFP, HLA-F-AS1, HNF1A, HNRNPA1, HOXB8, HOXD13, HPSE2, HR44, HTR3B, HTR7P1, HYDIN, ID2B, IFNA21, IFNA7, IL17A, IL21, IL3, IL36R, IRS4, JAK3, KCNAB3, KCNH1,
KCNH4, KCNH6, KCNK7, KCNQ4, KIAA0509, KIAA1654, KIF26B, KLHL25, KMT2A, KNL1, KRT18, KRT83, KRTAP2-4, LFNG, LHCGR, LOC100129648, LOC1720, LY6G6E, MAGEC3, MAPK1IP1L, MAPKAPK5-AS1, MED27, MEF2D, MIR622, MMP26,
MOS, MPPED1, MRAS, MS4A5, MSL3, MSR1, MT4, MTMR10, MTMR8, MTNR1A, MTOR, MYO3A, NCR1, NEUROD4, NKX3-2, NLRP3, NPFFR1, NPHP1, NPHP4, NPVF, NPY2R, NSUN7, NTSR2, NUDT7, NUP54,
NUP85, OCRL, OR10H3, OR12D2, OR2C1, OR2H2, OR3A1, OR52A1, OR7C2, P2RY4, PABPC1, PAPOLB, PAX4, PBOV1, PCDHB1, PCDHGA11, PCDHGB6, PGLYRP4, PHLDB1, PIK3CB, PIK3R5, PLEKHG3, PLSCR2, POU6F2, PPIL2,
PPM1A, PPP1R2C, PRDM1, PRDM11, PRDM13, PREX2, PRLH, PROP1, PRRC2C, PRY, PSD, PSG11, PURG, QTMAN, R3HCC1, RAN, RAPGEF1, RASGRF1, RBP3, RCVRN, RECQL4, RETN, RFC1, RGS6, ROS1,
RPL11, RPL12, RPL13, RPL15, RPL29, RPL3, RPL34, RPL4, RPL5, RPL7, RPL8, RPS25, RPS3A, RPS7, RPS9, RREB1, RTEL1, RUNX2, RWDD1, S100A5, S1PR2, SAP30BP, SARS2, SCAF8, SCNM1,
SEC14L4, SEM1, SIGLEC7, SIGLEC9, SLC13A3, SLC25A42, SLC5A7, SMAD5-AS1, SMG7-AS1, SPAM1, SSTR3, SYN3, TACR3, TAFAZZIN, TAS2R9, TBL1Y, TBX4, TDRKH, TEX13A, TEX15, TFIP11, TIMM9, TMEM121, TMEM127, TMEM242,
TOP3B, TP53AIP1, TRAIP, TRBV10-2, TRHR, TULP1, U2SURP, UBA52, ULK4, VAC14, VENTX, VPS72, XIST, YOD1, ZCCHC4, ZKSCAN5, ZNF197, ZNF215, ZNF277, ZNF280B, ZNF335, ZNF408, ZNF410, ZNF839, ZPR1P1

Set: KCNMA1 knockdown 96h MCF7
